Organism: Homo sapiens
Source: Harmonizome dataset Tahoe Therapeutics Tahoe 100M Perturbation Atlas
Set type: drug perturbation
Association: gene-drug perturbation associations by differential expression of gene following drug perturbation
Measurement: gene expression by RNA-seq

Increased expression (100):
- CD55 (CD55 molecule (Cromer blood group))
- TIMP3 (TIMP metallopeptidase inhibitor 3)
- MTSS1 (MTSS I-BAR domain containing 1)
- LMO7 (LIM domain 7)
- B2M (beta-2-microglobulin)
- HSP90AA1 (heat shock protein 90 alpha family class A member 1)
- PDE4D (phosphodiesterase 4D)
- RPS6 (ribosomal protein S6)
- STC1 (stanniocalcin 1)
- TPT1 (tumor protein, translationally-controlled 1)
- RPS8 (ribosomal protein S8)
- CD44 (CD44 molecule (IN blood group))
- SLC35F3 (solute carrier family 35 member F3)
- POTEF (POTE ankyrin domain family member F)
- PALM2AKAP2 (PALM2 and AKAP2 fusion)
- PDLIM5 (PDZ and LIM domain 5)
- FTH1 (ferritin heavy chain 1)
- KLF5 (KLF transcription factor 5)
- RPL37 (ribosomal protein L37)
- ENO1 (enolase 1)
- RPLP2 (ribosomal protein lateral stalk subunit P2)
- RPS13 (ribosomal protein S13)
- ATP1B1 (ATPase Na+/K+ transporting subunit beta 1)
- LRRFIP1 (LRR binding FLII interacting protein 1)
- RPS12 (ribosomal protein S12)
- KCNMA1 (potassium calcium-activated channel subfamily M alpha 1)
- LAMC2 (laminin subunit gamma 2)
- ST3GAL6 (ST3 beta-galactoside alpha-2,3-sialyltransferase 6)
- MT2A (metallothionein 2A)
- AKAP13 (A-kinase anchoring protein 13)
- PLS3 (plastin 3)
- HLA-B (major histocompatibility complex, class I, B)
- HSP90AB1 (heat shock protein 90 alpha family class B member 1)
- HERC4 (HECT and RLD domain containing E3 ubiquitin protein ligase 4)
- EXT1 (exostosin glycosyltransferase 1)
- HMGA2 (high mobility group AT-hook 2)
- LDHA (lactate dehydrogenase A)
- VCL (vinculin)
- INTS6 (integrator complex subunit 6)
- RPL11 (ribosomal protein L11)
- PRSS23 (serine protease 23)
- RPS25 (ribosomal protein S25)
- RPS19 (ribosomal protein S19)
- RPLP1 (ribosomal protein lateral stalk subunit P1)
- SQSTM1 (sequestosome 1)
- RPL23 (ribosomal protein L23)
- ATP2B4 (ATPase plasma membrane Ca2+ transporting 4)
- GNB1 (G protein subunit beta 1)
- RPL37A (ribosomal protein L37a)
- RASAL2 (RAS protein activator like 2)
- RPL12 (ribosomal protein L12)
- RACK1 (receptor for activated C kinase 1)
- CDK6 (cyclin dependent kinase 6)
- RPS3 (ribosomal protein S3)
- IFITM1 (interferon induced transmembrane protein 1)
- MBNL1 (muscleblind like splicing regulator 1)
- HLA-E (major histocompatibility complex, class I, E)
- GBE1 (1,4-alpha-glucan branching enzyme 1)
- SERPINE2 (serpin family E member 2)
- PSD3 (pleckstrin and Sec7 domain containing 3)
- RAI14 (retinoic acid induced 14)
- NFATC2 (nuclear factor of activated T cells 2)
- RPL31 (ribosomal protein L31)
- MSN (moesin)
- PALLD (palladin, cytoskeletal associated protein)
- ZSWIM6 (zinc finger SWIM-type containing 6)
- ACTG1 (actin gamma 1)
- MACF1 (microtubule actin crosslinking factor 1)
- RPL26 (ribosomal protein L26)
- BRIP1 (BRCA1 interacting DNA helicase 1)
- SRRM2 (serine/arginine repetitive matrix 2)
- HSPH1 (heat shock protein family H (Hsp110) member 1)
- IFI6 (interferon alpha inducible protein 6)
- RPL35A (ribosomal protein L35a)
- ABL2 (ABL proto-oncogene 2, non-receptor tyrosine kinase)
- FN1 (fibronectin 1)
- CALB1 (calbindin 1)
- RPS27 (ribosomal protein S27)
- EFNA5 (ephrin A5)
- RPS24 (ribosomal protein S24)
- ECE1 (endothelin converting enzyme 1)
- S100A9 (S100 calcium binding protein A9)
- AGAP1 (ArfGAP with GTPase domain, ankyrin repeat and PH domain 1)
- RPL34 (ribosomal protein L34)
- RPS14 (ribosomal protein S14)
- HIVEP2 (HIVEP zinc finger 2)
- RNF217 (ring finger protein 217)
- DST (dystonin)
- DOK5 (docking protein 5)
- OSMR (oncostatin M receptor)
- TPM4 (tropomyosin 4)
- RPS23 (ribosomal protein S23)
- RIGI (RNA sensor RIG-I)
- RPL39 (ribosomal protein L39)
- TMSB4X (thymosin beta 4 X-linked)
- ASTN2 (astrotactin 2)
- KTN1 (kinectin 1)
- NPM1 (nucleophosmin 1)
- CD9 (CD9 molecule)
- ABTB2 (ankyrin repeat and BTB domain containing 2)

Decreased expression (100):
- FLNB (filamin B)
- NAMPT (nicotinamide phosphoribosyltransferase)
- EMP1 (epithelial membrane protein 1)
- DLG1 (discs large MAGUK scaffold protein 1)
- H1-0 (H1.0 linker histone)
- MEF2A (myocyte enhancer factor 2A)
- HSPA5 (heat shock protein family A (Hsp70) member 5)
- BCL2L1 (BCL2 like 1)
- ITCH (itchy E3 ubiquitin protein ligase)
- OGA (O-GlcNAcase)
- ANKRD33B (ankyrin repeat domain 33B)
- ANLN (anillin, actin binding protein)
- RTN4 (reticulon 4)
- NPEPPS (aminopeptidase puromycin sensitive)
- ARFGEF2 (ARF guanine nucleotide exchange factor 2)
- CEMIP (cell migration inducing hyaluronidase 1)
- COG5 (component of oligomeric golgi complex 5)
- KDM3A (lysine demethylase 3A)
- KDM5B (lysine demethylase 5B)
- HYCC2 (hyccin PI4KA lipid kinase complex subunit 2)
- ALDH3A1 (aldehyde dehydrogenase 3 family member A1)
- ERO1A (endoplasmic reticulum oxidoreductase 1 alpha)
- AHNAK (AHNAK nucleoprotein)
- ITGBL1 (integrin subunit beta like 1)
- GOLGA4 (golgin A4)
- GARS1 (glycyl-tRNA synthetase 1)
- RBM39 (RNA binding motif protein 39)
- AP3B1 (adaptor related protein complex 3 subunit beta 1)
- RICTOR (RPTOR independent companion of MTOR complex 2)
- YBX3 (Y-box binding protein 3)
- NDRG1 (N-myc downstream regulated 1)
- DOCK9 (dedicator of cytokinesis 9)
- CTNNA1 (catenin alpha 1)
- SULF1 (sulfatase 1)
- TRIO (trio Rho guanine nucleotide exchange factor)
- RLF (RLF zinc finger)
- ARHGAP29 (Rho GTPase activating protein 29)
- USP3 (ubiquitin specific peptidase 3)
- AFAP1 (actin filament associated protein 1)
- HSD17B2 (hydroxysteroid 17-beta dehydrogenase 2)
- LMAN1 (lectin, mannose binding 1)
- SLC6A6 (solute carrier family 6 member 6)
- TMEM135 (transmembrane protein 135)
- SBF2 (SET binding factor 2)
- BRWD3 (bromodomain and WD repeat domain containing 3)
- METTL15 (methyltransferase 15, mitochondrial 12S rRNA N4-cytidine)
- POLR2A (RNA polymerase II subunit A)
- EZR (ezrin)
- NUCKS1 (nuclear casein kinase and cyclin dependent kinase substrate 1)
- ETS1 (ETS proto-oncogene 1, transcription factor)
- EXOC6B (exocyst complex component 6B)
- HERC3 (HECT and RLD domain containing E3 ubiquitin protein ligase 3)
- DDX60L (DExD/H-box 60 like)
- QKI (QKI, KH domain containing RNA binding)
- KDM6A (lysine demethylase 6A)
- SLC20A1 (solute carrier family 20 member 1)
- SPAG9 (sperm associated antigen 9)
- TNFRSF10D (TNF receptor superfamily member 10d)
- HIBADH (3-hydroxyisobutyrate dehydrogenase)
- MT1X (metallothionein 1X)
- NF1 (neurofibromin 1)
- NRG1 (neuregulin 1)
- XPR1 (xenotropic and polytropic retrovirus receptor 1)
- FOSL1 (FOS like 1, AP-1 transcription factor subunit)
- OSBPL3 (oxysterol binding protein like 3)
- PAN3 (poly(A) specific ribonuclease subunit PAN3)
- PHLDB2 (pleckstrin homology like domain family B member 2)
- HELZ (helicase with zinc finger)
- TMEM263 (transmembrane protein 263)
- FCHSD2 (FCH and double SH3 domains 2)
- PDK3 (pyruvate dehydrogenase kinase 3)
- FUT8 (fucosyltransferase 8)
- TFG (trafficking from ER to golgi regulator)
- SERPINE1 (serpin family E member 1)
- GPCPD1 (glycerophosphocholine phosphodiesterase 1)
- SEC24D (SEC24 homolog D, COPII component)
- SKIC3 (SKI3 subunit of superkiller complex)
- CD99 (CD99 molecule (Xg blood group))
- MON2 (MON2 regulator of endosome-to-Golgi trafficking)
- ITSN1 (intersectin 1)
- GRB10 (growth factor receptor bound protein 10)
- MARCHF6 (membrane associated ring-CH-type finger 6)
- EFHD2 (EF-hand domain family member D2)
- PPARG (peroxisome proliferator activated receptor gamma)
- UFM1 (ubiquitin fold modifier 1)
- DPYD (dihydropyrimidine dehydrogenase)
- CUL4B (cullin 4B)
- FHIP1A (FHF complex subunit HOOK interacting protein 1A)
- ITPK1 (inositol-tetrakisphosphate 1-kinase)
- FSTL1 (follistatin like 1)
- RAB6A (RAB6A, member RAS oncogene family)
- ARL6IP1 (ARL6 interacting reticulophagy regulator 1)
- YWHAQ (tyrosine 3-monooxygenase/tryptophan 5-monooxygenase activation protein theta)
- PLAC8 (placenta associated 8)
- BLCAP (BLCAP apoptosis inducing factor)
- SUCO (SUN domain containing ossification factor)
- DPM1 (dolichyl-phosphate mannosyltransferase subunit 1, catalytic)
- LNPEP (leucyl and cystinyl aminopeptidase)
- GATA6 (GATA binding protein 6)
- TMEM41B (transmembrane protein 41B)

Set: Darolutamide_Hs 766T
Darolutamide perturbation in Hs 766T cell line (Tahoe Therapeutics)
